Uridine_SW 1088
Homo sapiens, Harmonizome dataset Tahoe Therapeutics Tahoe 100M Perturbation Atlas

Uridine perturbation in SW 1088 cell line (Tahoe Therapeutics)

Set type: drug perturbation
Association: gene-drug perturbation associations by differential expression of gene following drug perturbation
Measurement: gene expression by RNA-seq

Increased expression (100):
MYH9, COL6A3, PRSS23, B2M, ADM, STC1, ERRFI1, CDH13, FMNL2, DSCAM, HYCC1, COL5A1, SAMD4A, COL6A1, SPTBN1, PLEC, PPP1R15A, RBM25, TGFBI, TRIO, ANO6, ARRDC3, CAVIN1, HSP90AB1, KMT2C,
COL6A2, TNIP1, RAI14, P4HA2, AGAP1, FRMD6, MYL6, MYO10, JUN, PPFIBP1, CALU, SPARC, ATP13A3, PGK1, CXCL8, CALD1, AKAP12, PLOD2, ETS1, DKK3, MAML2, EIF1, ZEB2, LGALS1, MMAB,
CALR, LOXL2, TM4SF1, TFG, IL6, AK1, SDC4, COL5A2, RAPGEF2, MSN, GLIS3, IGFBP7, YWHAG, PRELID2, SLC38A2, IGF2BP3, IL6ST, TUBB, MACF1, BRIP1, AHNAK, SEMA5A, TPM4, RALA, BNIP3L,
TMED9, ERC1, HNRNPA1, RPL3, PRICKLE2, WNT5A, ANKRD36, SMAD3, TMSB4X, UBR5, MAP4K4, APP, VEGFA, CALM2, AKAP13, RAB8B, ANXA1, ACTN4, ITGA2, LRRFIP1, TPM2, HDLBP, EXT1, EIF4H, CAMSAP2

Decreased expression (100):
- GAPDH (glyceraldehyde-3-phosphate dehydrogenase)
- NDRG1 (N-myc downstream regulated 1)
- FTH1 (ferritin heavy chain 1)
- ZC3HAV1 (zinc finger CCCH-type containing, antiviral 1)
- POTEF (POTE ankyrin domain family member F)
- VIM (vimentin)
- RTN4 (reticulon 4)
- JMJD1C (jumonji domain containing 1C)
- ERO1A (endoplasmic reticulum oxidoreductase 1 alpha)
- TOP2A (DNA topoisomerase II alpha)
- DDX17 (DEAD-box helicase 17)
- MEF2A (myocyte enhancer factor 2A)
- FN1 (fibronectin 1)
- ASPH (aspartate beta-hydroxylase)
- FNDC3A (fibronectin type III domain containing 3A)
- IFIT2 (interferon induced protein with tetratricopeptide repeats 2)
- LGALS3 (galectin 3)
- ARIH1 (ariadne RBR E3 ubiquitin protein ligase 1)
- RLF (RLF zinc finger)
- HUWE1 (HECT, UBA and WWE domain containing E3 ubiquitin protein ligase 1)
- ERC2 (ELKS/RAB6-interacting/CAST family member 2)
- RPL28 (ribosomal protein L28)
- HDAC9 (histone deacetylase 9)
- NUCKS1 (nuclear casein kinase and cyclin dependent kinase substrate 1)
- ACTR2 (actin related protein 2)
- HIP1 (huntingtin interacting protein 1)
- RBM33 (RNA binding motif protein 33)
- MBD5 (methyl-CpG binding domain protein 5)
- IFIT3 (interferon induced protein with tetratricopeptide repeats 3)
- PKM (pyruvate kinase M1/2)
- HNRNPC (heterogeneous nuclear ribonucleoprotein C)
- SREK1 (splicing regulatory glutamic acid and lysine rich protein 1)
- FTL (ferritin light chain)
- GRB10 (growth factor receptor bound protein 10)
- DPYSL2 (dihydropyrimidinase like 2)
- RSAD2 (radical S-adenosyl methionine domain containing 2)
- TSC22D2 (TSC22 domain family member 2)
- MATR3 (matrin 3)
- ITFG1 (integrin alpha FG-GAP repeat containing 1)
- CENPF (centromere protein F)
- ACER3 (alkaline ceramidase 3)
- INSIG1 (insulin induced gene 1)
- EGFR (epidermal growth factor receptor)
- TET2 (tet methylcytosine dioxygenase 2)
- DDX60 (DExD/H-box helicase 60)
- CUL3 (cullin 3)
- HELZ (helicase with zinc finger)
- ATP5F1B (ATP synthase F1 subunit beta)
- ZBTB20 (zinc finger and BTB domain containing 20)
- NAV2 (neuron navigator 2)
- RAB31 (RAB31, member RAS oncogene family)
- ARPC2 (actin related protein 2/3 complex subunit 2)
- CLASP1 (cytoplasmic linker associated protein 1)
- SOD2 (superoxide dismutase 2)
- USP34 (ubiquitin specific peptidase 34)
- ACBD6 (acyl-CoA binding domain containing 6)
- RPLP1 (ribosomal protein lateral stalk subunit P1)
- NFKBIZ (NFKB inhibitor zeta)
- PTBP2 (polypyrimidine tract binding protein 2)
- WASHC4 (WASH complex subunit 4)
- SEPTIN2 (septin 2)
- ANKRD33B (ankyrin repeat domain 33B)
- UBAP2 (ubiquitin associated protein 2)
- ITM2B (integral membrane protein 2B)
- CDC27 (cell division cycle 27)
- TIMP1 (TIMP metallopeptidase inhibitor 1)
- TENT4A (terminal nucleotidyltransferase 4A)
- PFKFB4 (6-phosphofructo-2-kinase/fructose-2,6-biphosphatase 4)
- CD55 (CD55 molecule (Cromer blood group))
- ATF6 (activating transcription factor 6)
- MAP1LC3B (microtubule associated protein 1 light chain 3 beta)
- CAPZA1 (capping actin protein of muscle Z-line subunit alpha 1)
- CDK19 (cyclin dependent kinase 19)
- ENO2 (enolase 2)
- SLC25A51 (solute carrier family 25 member 51)
- VTI1A (vesicle transport through interaction with t-SNAREs 1A)
- CDKAL1 (CDKAL1 threonylcarbamoyladenosine tRNA methylthiotransferase)
- RPL11 (ribosomal protein L11)
- KPNB1 (karyopherin subunit beta 1)
- MAP2K4 (mitogen-activated protein kinase kinase 4)
- CLEC1B (C-type lectin domain family 1 member B)
- SLC6A8 (solute carrier family 6 member 8)
- JARID2 (jumonji and AT-rich interaction domain containing 2)
- IRF1 (interferon regulatory factor 1)
- FKBP10 (FKBP prolyl isomerase 10)
- SEPTIN7 (septin 7)
- NEMF (nuclear export mediator factor)
- RAP1A (RAP1A, member of RAS oncogene family)
- COPB2 (coat protein complex I subunit beta 2)
- FMR1 (fragile X messenger ribonucleoprotein 1)
- GPBP1 (GC-rich promoter binding protein 1)
- IGFBP3 (insulin like growth factor binding protein 3)
- RAI1 (retinoic acid induced 1)
- LMO7 (LIM domain 7)
- MAGT1 (magnesium transporter 1)
- WDFY3 (WD repeat and FYVE domain containing 3)
- VCAM1 (vascular cell adhesion molecule 1)
- PAICS (phosphoribosylaminoimidazole carboxylase and phosphoribosylaminoimidazolesuccinocarboxamide synthase)
- STRN3 (striatin 3)
- XPO1 (exportin 1)
